Mitomycin C-0.5 mg/kg in Saline-Rat-Spleen-1d
Rattus norvegicus, Enrichr library DrugMatrix

Set type: genes differentially expressed in rat or human cells and tissues after a compound
Resource: https://ntp.niehs.nih.gov/drugmatrix/

Up-regulated or higher (308):
Rpl23, Myh9, Wbp2, Fermt3, Terf2ip, Cp, Polr1h, Pgls, Sdhb, Clic5, Cdh1, Cox7a2l, Lamp1, Uso1, Cops4, Ythdf3, Git2, Txnip, Kmt5c, Pold4, Prex1, Pgghg, Ggh, Cuta, Hnrnpa1,
Ep300, Ppan, Idh3g, RT1-DMa, Tbc1d2b, Btg2, Pik3cd, Zcchc7, Anapc11, Snx5, Ppp1r12c, Mvk, Septin4, Clic2, Psmb10, Ifrd2, Tgfbr1, Ttyh3, Bri3, Atp5f1c, Gpsm3, Fbxl5, Npc2, Copz1, Nudt21,
Mpc1, Mesd, Tuba1b, Gnb1, Il16, Ctss, Slc45a3, Copb2, C1qb, Tmem222, Sumo3, Ndufs7, Srm, Hadh, Dazap1, Plac8, Rps6, Eln, Cnp, Shank3, Maf1, Mob1a, Tns1, Stat2, Mbtps1,
Ppp2r1b, Dennd4b, Gstp1, C20h6orf136, Polr2c, Mbd3, Coa5, Tln1, Fmnl1, Selenop, Tubb5, Cd63, Fcgr3a, Nap1l4, Rhog, G0s2, Mat2b, Ets1, Cd36, Tmpo, Gars1, Dnase1l3, Syk, Rraga, Prkar2a,
Cdipt, Sub1, Nptxr, Vcam1, Ndufaf8, Mfge8, Prdx1, Hipk1, Psmc2, Sft2d1, Strn4, Fuca1, Psma2, Rfc1, Lck, Plcg2, Gga3, Clu, Wipf1, Ptp4a3, Septin1, Isyna1, Il2rg, Bin1, Itm2c,
Psma6, Taldo1, Rps15, Psmb7, Cenatac, Irf1, Trrap, Pnp, Ngdn, Adprs, Psma1, Cyb561a3, Atp5mc2, Fbxw11, Lgals3bp, Btf3, Tnip1, Capn15, Psmb3, Use1, Puf60, Tacr1, LOC120101643, Jak3, Eif3g,
Ndufb8, Uhrf2, Rarres2, Rtl8a, Ccdc47, Tmem50a, Ppp1cc, Kansl2, Rassf5, Dhrs1, Limd2, Sparc, LOC685548, Apoe, Ypel3, Chd4, Ppp1r18, Cd37, Snw1, Cops9, Cd53, Sdhd, Id3, Popdc2, Lsp1,
Kel, Vps29, Banf1, Sdf2l1, Akr1a1, Cxcl10, Smim29, Psmb9, Dusp2, Nlgn2, Pmvk, Hip1r, Arhgdib, Hck, Sp140, Usp5, Pgap6, C1h11orf58, Urgcp, Arap1, Rasa3, ARD1, Tmem176a, Pecr, Pnrc1,
Rpl10, Prkd2, Rps19, Ppp1ca, Arfgef1, Dock8, Cnpy3, Mcm4, Pnpla2, Atp5mc3, Flna, Med1, Swi5, Mrfap1, Dapk1, Cxcl12, Dek, Rpl10a, Numa1, Ercc3, Zfx, Atp6v1c1, Ctdsp1, Sptbn1, Atp13a1,
Pole4, Ywhah, Icam2, Chd3, Rnps1, Smpd1, Paqr6, Shisa5, Lrp1, Pnrc2, Selenow, Gpnmb, Adgre5, Smad5, Prph, Acp5, Rad23b, Psmc4, Ncln, Psme1, Mrpl17, Dmac1, Inhbe, C1qc, Acta2,
Arhgap27, Hmox1, Ostf1, Sae1, Aif1, Faap24, Txn1, Ubqln4, Mgat3, Nedd4, Slpi, Spcs3, Nubp1, Erp29, Pdia3, Ldha, Cisd1, Etnk1, Zfp410, Cdc42, Eif5, Fbln5, Dpp7, C17h6orf62-ps1, Iah1,
Bloc1s2, Mmp2, Pttg1ip, Serp1, Ly86, Stk10, Nop53, Plcg1, Ube2z, Znrf1, Abcc1, Trim28, Srsf5, Usp38, Rpl39, Rpl12, RGD1561181, Nudt16l1, Adora3, Cotl1, Npm1, Psmd3, Glod5, Tmcc2, Atp6v1h,
Cib1, Fcna, Hmgn3, Ltbp4, Sert1, C1h19orf12, Bms1, Dus1l

Down-regulated or lower (292):
Cic, Nfe2, Uqcrh, Mrps5, Uba2, Stt3b, Eif4e, Nme2, Prg2, Psenen, Zfp638, Hmgb1, Dnaja2, Hnrnpk, Stx1b, Akap17a, Cs, Smox, Ece1, Prpsap2, Rbm25, Ran, Kdelr2, Rps3a, Vdac3,
Rps8, Psmb4, Pcyt1a, Psma5, Tceal8, Ptpn11, Rpl35a, Rps7-ps20, Vdr, Dync1i2, Os9, Emb, Wdr1, Wtap, Snrnp27, Prmt2ip, Vdac2, Mki67, Hif1a, Cr1l, Jchain, Hnrnpm, Dohh, Mybl2, Stmn1,
Atp5mf, Baat, Atp2b1, Lypla2, Arl8b, Slc7a12, Mkrn1, LOC120102456, Fech, Hmbs, Tgoln2, Glul, Tcp11l2, Lyl1, Rnf10, Gpha2, Tmem14c, Anp32e, Sfpq, Ccna2, Usp33, Minpp1, Arf4, Kcnj8, Pcbp1,
Sh3bgrl3, Tmed9, Nxt1, Glrx3, Fundc1, Smap2, Slc30a9, Vps51, Ywhae, Ptpn6, Ppp1cb, Cops2, Rnase4, Eif5b-ps1, Il18, Rrp7a, Pdcd6, Rnpc3, Bzw2, Nop10, Amfr, Shmt2, Dhx38, Snrpb, Chmp5,
Ikzf5, Npy, Lsm5, Wbp1l, Vamp4, Pacsin2, Id2, Rpl13a, Sdcbp, Ewsr1, Ankrd10, Ptpn7, Bnip3l, Rbm3, Efr3a, Fam120a, Akt2, Erap1, Hmga2, Man1a1, Hmgn1, Cxhxorf38, Tpt1, Ndufa3, Dhrs11,
Serpini2, H2az2, Qki, Haus4, Lyz2, Cln8, Prr13, Rnf130, Urod, Marchf6, Nedd4l, Rsad2, Memo1, Mif, Park7, Krcc1, Psma4, Pld2, Ndufa5, Trnt1, Brk1, Snrpel1, Cdca4, Carhsp1, Hrk,
Ldhal1, S100a9, Katnbl1, Rab21, B3GNT1, Atg12, Dnajc9, Anxa1, Rbbp7, Pip4k2a, Timm13, Eef1g, Cblb, Ubl3, Abi1, Fam117a, Mta2, Mfn2, Mxd4, Asic3, Rpl6, Atp6v0b, Ddx21, Alas2, C1h9orf40,
Tcf7, Khk, Pon2, Jmjd1c, Cxxc5, Mpp1, Alad, Rnasek, Mmp14, Actr10, Irf7, Rpl29, Abhd8, Ankrd13c, Gmfg, Ncapd2, Zc3h15-ps3, Pts, Oas1k, Ybx3, Tm9sf2, Atp5f1a, Dusp7, Sars1, Rps10,
Cdc50a, Fcmr, Ca2, Ccng1, Clcn1, Cltc, Sf3b3, Rps17, Prdx2, Mier1, Rilpl2, Tmod1, Gsta2, Fth1, Kmt2c, Rapsn, Zfand6, Son, Luc7l2, Fam98c, Spop, Cox18, Arf5, Sod1, Stk38,
Cndp1, Clta, Dyrk2, Lcp1, Diaph1, Ucp2, Tacc3, Ube2j2, Spon2, Cbfb, Gtf2h5, Hk1, Rai14, Nap1l1, Hdip1, Vps72, Rps5, Tfrc, Zfp451, Ghdc, Mphosph8, Aqr, Alox15, Rab5if, Nipsnap3a,
Bkgd, Chchd3, Ifngr1, Rita1, Mcm5, Mknk1, Isca1, Racgap1, Ciao2b, Rbis, Ccl6, Hypk, Tlnrd1, Cd74, Gata1, HIAT1, Slc40a1, Tagln2, RT1-Da, Mgp, Clk3, Rpsa, Ceacam9, Cks2, Cxcl16,
Psmd2, Tap1, Eef1b2, Tsc22d4, Chordc1, Tardbp, Srrm2, Col6a3, Pacc1, Lamtor2, Mtpn, RGD1564906, Cdkn2c, Sypl1, Pck2, Selenof, Ybx1
